# TMIGD2

Organism: Homo sapiens
Source: Harmonizome dataset LINCS L1000 CMAP CRISPR Knockout Consensus Signatures
Set type: gene perturbation
Association: gene-gene associations by differential expression of gene A following perturbation of gene B
Measurement: gene expression by L1000 assay

transmembrane and immunoglobulin domain containing 2.  (NCBI Entrez Gene Database, 126259)

Increased expression (249):
LTF, ANXA1, S100A8, GABRP, S100A9, CXCL12, TCN1, CXCL8, RARRES1, LCN2, BAMBI, PITX3, PROM1, MMP7, KRT7, RGS4, CSTA, MAL, MT1X, KRT19, ARID4A, ADD3, RRAGD, SLC5A6, BCL2A1,
PHLDA1, TM4SF1, CDH2, SPRR3, BBOX1, SLPI, TNFAIP3, KRT5, CD59, MYBPC1, CDH3, CRYAB, CHI3L1, AKT3, NIBAN1, PLSCR1, LXN, CXCL13, IFIT1, KRT13, CNOT4, ALDH1A3, MT1HL1, LGALS3BP, S100A10,
AREG, PRKCQ, PLAT, F3, SYNM, VCAN, SRPX, TNFSF10, KRT15, SORBS2, SELL, SERPINB1, CLDN10, KCNJ16, MAP1LC3B, ARMCX1, GLOD4, G0S2, MT2A, YPEL5, MAMLD1, TARP, GYPC, SERPINA1, SFRP1,
LMCD1, SLC16A4, KRT23, SORBS3, PRKCA, UGT2B28, ANXA3, UCHL1, RCAN1, RAB29, DEPTOR, RUNX1, ATF3, SLC4A4, S100P, SCPEP1, DPYD, PMP2, VLDLR, MT1F, EFEMP1, PADI2, SLC6A14, NDRG2, TACSTD2,
PLAUR, DEFB1, SH3BGR, MXRA7, SLC2A10, AGT, MT1G, GNAS, OPTN, IDI1, CFB, ACTA2, SGCE, IFIT3, CYP1B1, POLR2I, SOX10, LAMC2, EYA2, IL2RG, HACD1, KRT14, CXCL5, SCG5, FABP7,
TCL1A, S100A7, FHL1, RIPK2, UBE2L6, DRC9, ARHGEF6, XIC, C3, DOK5, DDX11, OXTR, STEAP1, FXYD3, DKK1, DNAJC6, E2F2, TRIM22, CORO1A, MYO1C, ATP5F1C, COX7A1, MICB, PTHLH, ANXA2P2,
ALCAM, MX1, MYL6B, CFI, SRPX2, CXCL6, PCTP, FGF1, HERC6, ZFP36L2, DEPP1, GALNT14, NGRN, SERPINA5, CEBPD, NME5, PPIF, GUCY2C, ELANE, SVIL, SERPINE2, ADGRL2, PSCA, C7, CRIPT,
RHCG, IFI16, ATP6V1H, IL15, FXYD5, CSRP2, GOLT1B, CD3D, MT1M, MT1H, PCOLCE2, NOL3, RIN2, MUC5AC, KLK6, CAST, ST8SIA1, PSMB9, RRAS, CHI3L2, SLN, RTP4, KLK10, SLC2A5, TMEM255A,
MT3, GLIPR1, ME2, CXCL1, GAP43, GALNT3, SP100, MRPL33, GAS1, CRISP3, TNNT1, COG7, PDE8B, FJX1, PI3, ROBO1, ELF5, FMO2, ZDHHC6, MPV17, MYOZ2, SNCA, ACSF2, DEFA4, CAPG,
STX8, CUEDC2, CSRP3, ALOX5, DNAJB9, SUPV3L1, BPGM, DNTT, MBOAT2, SERPINA3, ADGRE1, HSPA1A, ADAMTS1, TNC, ACTN2, LZTS3, TMEM100, GZMB, CEMIP, ABAT, FOLR1, CETN2, GYG1, TFPI2

Decreased expression (248):
RPS4Y1, KDM5D, NVL, FASN, NFATC3, USP7, DEGS1, SEPTIN10, DACH1, IMPA2, RXRA, SLIT2, TOX3, DCLK1, NELL2, EIF1AY, RPS6KA5, FZD5, CASP10, PFKL, EGLN3, PRDX2, ABCG1, AKR1C1, COL18A1,
MECOM, DAPK1, TFF3, ADGRF5, CXCL14, BRD4, MAN2A1, DDX3Y, FRZB, OLFM1, CHP2, IGF2BP3, ITPR3, UGT2B17, SLC6A8, RNASE1, FBLN1, EXPH5, SCGB1D2, CASP2, DKFZP586I1420, DSC1, CGA, AKR1C3, RAPSN,
TENT4A, FGFR1, SLC25A6, CIT, CLEC2B, CYP26B1, CDC42BPB, LPCAT1, AKR1C2, NSMF, GSTT1, GAPDH, PLEKHM1, TBL1X, EZR, AUTS2, MYO1D, NDNF, HELLS, HSD17B2, SDC1, TPSAB1, KRT20, BTBD3, ESR1,
ARID1A, GNA11, PTK2, COL4A2, ACTN4, HNRNPA0, CYP2B6, WSB1, SNX7, ITGA6, ARNT2, DHRS11, LAMA5, CPS1, MFAP2, SPINK5, SCGB2A2, ADARB1, PRKCSH, MLPH, DOCK9, GAS6, LSM5, SLC25A1, IPO9,
ADGRG2, RBM26, COMP, ENPP1, PRKCZ, KRT2, MTUS1, GAL, KLF13, LORICRIN, TMEM259, ABCA2, CPA3, CPB1, TXN, CLCA1, CTBP1, PTP4A3, PCK1, MGLL, SLC29A1, HNRNPA3, EML3, SLC19A1, DNMT1,
SFTPB, ZBTB20, HIC2, MMP2, CARMIL1, ENPP2, MTCL1, LCE2B, SELENBP1, ACKR3, SLC12A7, CAV1, SLC7A8, SELENOP, PTCH1, NBPF10, FAM120A, CHKB, PMP22, PDE9A, ZMYND8, RAB40B, MAP7, NAV2, EPB41L3,
EPPK1, MGRN1, SREBF1, CACNA2D2, KRT1, ELP1, NMU, KCNJ2, GSE1, ESRP2, SLC7A11, KIF5B, SIDT2, SH3BGRL, AGRN, RBM47, PNN, CALCA, ZBTB35, SCUBE2, AGAP1, COXFA4L2, IGF1, KLF5, SYNJ2,
FRY, PLEKHA5, FGFR3, CELF1, SKIC2, GRAMD4, LGR4, SI, NEAT1, HNRNPL, PLA2G2A, MEX3D, SOWAHC, DDAH1, SDHAP1, PHACTR2, FCER2, CISH, TIMP3, CDS1, NEDD4L, FOXF1, CCND1, COLEC12, ABCB6,
DSG1, OSBPL10, SEMA3F, FZD10, CD99, RREB1, CCNL2, PRKDC, DDHD2, HOXD1, CA12, MCF2L, MMP13, USP9Y, AKR7A2, PDE10A, LAMA4, HAL, SMARCC2, RETREG1, CCDC86, CBX1, PLA2G4A, AKR7A3, CHAC1,
C1orf56, PAFAH1B1, ZBTB7A, PRRC2A, GAREM1, SFTPC, SLC3A1, LIMCH1, BMP2, TBC1D9, MEP1A, ECPAS, SLC2A4RG, RNF186, ZBED5, DKK2, VPS37C, HSPG2, HLA-DQB2, RERE, SOCS1, GTSE1, CHN1

Link: https://ncbi.nlm.nih.gov/gene/126259
